# CPC005 MCF7 24H-doxorubicin hydrochloride-10.0

Organism: Homo sapiens
Source: Enrichr library LINCS L1000 Chem Pert
Set type: genes differentially expressed after treatment with a drug or compound
Resource: https://clue.io/

Up-regulated or higher (45):
- AAK1 (AP2 associated kinase 1)
- ACSF2 (acyl-CoA synthetase family member 2)
- AGL (amylo-alpha-1,6-glucosidase and 4-alpha-glucanotransferase)
- AKR1A1 (aldo-keto reductase family 1 member A1)
- AKR7A3 (aldo-keto reductase family 7 member A3)
- APOBEC3A (apolipoprotein B mRNA editing enzyme catalytic subunit 3A)
- APOBEC3B (apolipoprotein B mRNA editing enzyme catalytic subunit 3B)
- C2CD2L (C2CD2 like)
- C6orf62 (chromosome 6 open reading frame 62)
- CCDC92 (coiled-coil domain containing 92)
- CD164 (CD164 molecule)
- CD320 (CD320 molecule)
- CDK10 (cyclin dependent kinase 10)
- COPS8 (COP9 signalosome subunit 8)
- DNTTIP2 (deoxynucleotidyltransferase terminal interacting protein 2)
- DPM3 (dolichyl-phosphate mannosyltransferase subunit 3, regulatory)
- DTX2 (deltex E3 ubiquitin ligase 2)
- EIF4B (eukaryotic translation initiation factor 4B)
- ERC2-IT1 (ERC2 intronic transcript 1)
- ESR1 (estrogen receptor 1)
- FAM234B (family with sequence similarity 234 member B)
- FRZB (frizzled related protein)
- GNRHR (gonadotropin releasing hormone receptor)
- IFNW1 (interferon omega 1)
- KCNA3 (potassium voltage-gated channel subfamily A member 3)
- KRT5 (keratin 5)
- LDLRAP1 (low density lipoprotein receptor adaptor protein 1)
- LOX (lysyl oxidase)
- LUM (lumican)
- MARK1 (microtubule affinity regulating kinase 1)
- MMP11 (matrix metallopeptidase 11)
- MSX1 (msh homeobox 1)
- MTMR2 (myotubularin related protein 2)
- NRP1 (neuropilin 1)
- PLEKHH3 (pleckstrin homology, MyTH4 and FERM domain containing H3)
- PTMA (prothymosin alpha)
- RBM42 (RNA binding motif protein 42)
- RETSAT (retinol saturase)
- TGM1 (transglutaminase 1)
- TGM2 (transglutaminase 2)
- TNFSF18 (TNF superfamily member 18)
- TOX4 (TOX high mobility group box family member 4)
- UCP3 (uncoupling protein 3)
- ULK2 (unc-51 like autophagy activating kinase 2)
- ZWILCH (zwilch kinetochore protein)

Down-regulated or lower (72):
- LHX1 (LIM homeobox 1)
- AGK (acylglycerol kinase)
- HSPH1 (heat shock protein family H (Hsp110) member 1)
- ABHD4 (abhydrolase domain containing 4, N-acyl phospholipase B)
- DDX4 (DEAD-box helicase 4)
- CTNND1 (catenin delta 1)
- CYLD (CYLD lysine 63 deubiquitinase)
- HTR3B (5-hydroxytryptamine receptor 3B)
- FAM149B1 (family with sequence similarity 149 member B1)
- CRY1 (cryptochrome circadian regulator 1)
- CYSLTR1 (cysteinyl leukotriene receptor 1)
- EPB41L2 (erythrocyte membrane protein band 4.1 like 2)
- IQGAP1 (IQ motif containing GTPase activating protein 1)
- CEP83 (centrosomal protein 83)
- ACRV1 (acrosomal vesicle protein 1)
- ALG6 (ALG6 alpha-1,3-glucosyltransferase)
- FTCD (formimidoyltransferase cyclodeaminase)
- AUP1 (AUP1 lipid droplet regulating VLDL assembly factor)
- CLDN11 (claudin 11)
- EIF4E2 (eukaryotic translation initiation factor 4E family member 2)
- FOXA2 (forkhead box A2)
- GYS1 (glycogen synthase 1)
- EED (embryonic ectoderm development)
- ACTL8 (actin like 8)
- ATP2B1 (ATPase plasma membrane Ca2+ transporting 1)
- FILIP1L (filamin A interacting protein 1 like)
- ARSD (arylsulfatase D)
- NUSAP1 (nucleolar and spindle associated protein 1)
- CCND3 (cyclin D3)
- DICER1 (dicer 1, ribonuclease III)
- NUP93 (nucleoporin 93)
- COPB2 (coat protein complex I subunit beta 2)
- JADE2 (jade family PHD finger 2)
- FBXO38 (F-box protein 38)
- JPT2 (Jupiter microtubule associated homolog 2)
- ATXN7L1 (ataxin 7 like 1)
- SLC25A14 (solute carrier family 25 member 14)
- MELK (maternal embryonic leucine zipper kinase)
- BSPRY (B-box and SPRY domain containing)
- RFC2 (replication factor C subunit 2)
- TMEM230 (transmembrane protein 230)
- ANK1 (ankyrin 1)
- YJU2 (YJU2 splicing factor homolog)
- MNAT1 (MNAT1 component of CDK activating kinase)
- AQP1 (aquaporin 1 (Colton blood group))
- ARID5B (AT-rich interaction domain 5B)
- FGF20 (fibroblast growth factor 20)
- CARMIL1 (capping protein regulator and myosin 1 linker 1)
- SGCB (sarcoglycan beta)
- ALOXE3 (arachidonate epidermal lipoxygenase 3)
- FGFR2 (fibroblast growth factor receptor 2)
- CCHCR1 (coiled-coil alpha-helical rod protein 1)
- ICAM1 (intercellular adhesion molecule 1)
- ADCY2 (adenylate cyclase 2)
- VAMP3 (vesicle associated membrane protein 3)
- STAT5B (signal transducer and activator of transcription 5B)
- KLHL21 (kelch like family member 21)
- KAT6A (lysine acetyltransferase 6A)
- ARHGAP35 (Rho GTPase activating protein 35)
- ASMT (acetylserotonin O-methyltransferase)
- KXD1 (KxDL motif containing 1)
- ARHGAP25 (Rho GTPase activating protein 25)
- ZNF586 (zinc finger protein 586)
- BCR (BCR activator of RhoGEF and GTPase)
- NNT (nicotinamide nucleotide transhydrogenase)
- SMNDC1 (survival motor neuron domain containing 1)
- SH3BP5 (SH3 domain binding protein 5)
- AKR1B1 (aldo-keto reductase family 1 member B)
- ASIC3 (acid sensing ion channel subunit 3)
- CYP27B1 (cytochrome P450 family 27 subfamily B member 1)
- HNRNPAB (heterogeneous nuclear ribonucleoprotein A/B)
- CNTLN (centlein)
